Organism: Homo sapiens
Source: Enrichr library LINCS L1000 Chem Pert
Set type: genes differentially expressed after treatment with a drug or compound
Resource: https://clue.io/

Up-regulated or higher (53):
- A2M (alpha-2-macroglobulin)
- ADAM28 (ADAM metallopeptidase domain 28)
- ADGRG2 (adhesion G protein-coupled receptor G2)
- AKR1B10 (aldo-keto reductase family 1 member B10)
- AKR1C3 (aldo-keto reductase family 1 member C3)
- ARG2 (arginase 2)
- C1S (complement C1s)
- CCNG2 (cyclin G2)
- CD93 (CD93 molecule)
- CLDN10 (claudin 10)
- CLEC11A (C-type lectin domain containing 11A)
- COL15A1 (collagen type XV alpha 1 chain)
- COL3A1 (collagen type III alpha 1 chain)
- COL5A2 (collagen type V alpha 2 chain)
- CPE (carboxypeptidase E)
- CXCL12 (C-X-C motif chemokine ligand 12)
- DEFB1 (defensin beta 1)
- DEPTOR (DEP domain containing MTOR interacting protein)
- DUSP1 (dual specificity phosphatase 1)
- EEF1A2 (eukaryotic translation elongation factor 1 alpha 2)
- ENPP2 (ectonucleotide pyrophosphatase/phosphodiesterase 2)
- EPB41L3 (erythrocyte membrane protein band 4.1 like 3)
- FGFR2 (fibroblast growth factor receptor 2)
- FKBP5 (FKBP prolyl isomerase 5)
- GPRC5B (G protein-coupled receptor class C group 5 member B)
- HERPUD1 (homocysteine inducible ER protein with ubiquitin like domain 1)
- HEY1 (hes related family bHLH transcription factor with YRPW motif 1)
- HNMT (histamine N-methyltransferase)
- HOXA5 (homeobox A5)
- HP (haptoglobin)
- HPGD (15-hydroxyprostaglandin dehydrogenase)
- ID2 (inhibitor of DNA binding 2)
- IGF1R (insulin like growth factor 1 receptor)
- LUM (lumican)
- MAF (MAF bZIP transcription factor)
- MGP (matrix Gla protein)
- MSX1 (msh homeobox 1)
- MTUS1 (microtubule associated scaffold protein 1)
- NCOA2 (nuclear receptor coactivator 2)
- NDRG1 (N-myc downstream regulated 1)
- NFIL3 (nuclear factor, interleukin 3 regulated)
- OLFM1 (olfactomedin 1)
- RGS1 (regulator of G protein signaling 1)
- SKAP2 (src kinase associated phosphoprotein 2)
- SRGN (serglycin)
- SYNE2 (spectrin repeat containing nuclear envelope protein 2)
- TMT1A (thiol methyltransferase 1A)
- TOB1 (transducer of ERBB2, 1)
- TSC22D3 (TSC22 domain family member 3)
- TXNIP (thioredoxin interacting protein)
- VCAN (versican)
- ZFAND5 (zinc finger AN1-type containing 5)
- ZFP36L2 (ZFP36 like 2 zinc finger CCCH-type)

Down-regulated or lower (70):
ADM, ADRB2, ALDH1A3, AMD1, AMDHD2, ANGPT1, CAVIN1, CCN1, CCND1, CD44, CDC42EP3, CDCA4, COL4A5, CST6, CXCL1, CXCL3, DACH1, DICER1, DUOX1, DUSP14, DUSP6, EGR3, EHD1, EIF4A1, EMP1,
ENC1, EREG, F2RL1, FHL2, FOSL1, G0S2, HAS2, HBEGF, HMGA2, IL1B, IL6, INHBA, JUN, KIF5B, MAFF, MAP2K3, MSMB, NEBL, NRIP1, ODC1, OSBPL8, PAWR, PDGFA, PFKP, PHLDA1,
PHLDA2, PLAU, PLAUR, RPIA, SATB1, SERPINB2, SERPINE1, SMURF2, SPRY2, SYNJ2, TACSTD2, TMEM158, TNFRSF12A, TNPO1, TTC3, UAP1, UGCG, URI1, ZBED2, ZNF395

Gene list: LJP006 MCF10A 3H-dasatinib-3.33
